Set: Firategrast
Species: Homo sapiens
Database: Enrichr library LINCS L1000 Chem Pert Consensus Sigs
Set type: genes differentially expressed after treatment with a drug or compound
Resource: https://maayanlab.cloud/sigcom-lincs/#/Download

Up-regulated or higher (242):
CRIPT, HSD17B11, CHI3L2, TYROBP, GGH, HOXC10, PDLIM4, TMEM176B, NDUFAF3, LAMP5, CSF2RB, TMEM106B, NNMT, QPCT, PDE2A, DACH1, CLEC2B, S100P, RPL36AL, FADS2, TMEM158, MED21, DYNLRB1, COMT, SGCE,
NGRN, SAMSN1, COCH, CCL21, STK32B, MMP7, ITGB3BP, APIP, FADS1, RPL39L, NPY1R, DNAJA3, PLCL1, MAF, CMTM6, ST6GALNAC5, KRT14, MYO1D, THAP11, LDOC1, MAFB, SLC25A11, AMIGO2, KYNU, GPX1,
MAD2L1, CP, HTATIP2, CPB1, COL6A2, PRAME, MT1E, TGFBI, SCAND1, LMO2, TDO2, MS4A4A, LEPR, POLG2, FADD, ENPEP, CYP4F3, MLLT11, RTN2, SLC25A14, GNG10, ACP5, ITPRID2, SERPINB5, CA2,
SLPI, GUCY1A1, TFAP2A, SYT1, ZNF331, ARNT2, SOCS2, IRF7, LEF1, SCG5, CKS2, ASPN, IFT46, TBC1D4, PTPRO, CLEC11A, PAPSS2, EXT1, STIMATE, DPM3, DCN, GRB7, RBM34, PLAGL1, RPA3,
CD40, AGTR1, CDC42EP3, CNIH1, GOLT1B, GCH1, CLGN, RAPGEF5, SERPING1, PLA2G12A, MOB4, GPNMB, PCNA, MAZ, PAIP1, COX17, MAGEA6, ITGAE, DLK1, KRT17, NUSAP1, LXN, EEF1A2, MT1F, SNRPG,
ABCG1, PPBP, ICAM2, LUM, CLEC7A, BEX3, TTK, GINS1, HHEX, FCGR2B, HSPA2, DCK, SNAI2, PIGP, CFB, RARRES2, NDE1, IL13RA1, THAP7, GLRX2, CYCS, WT1, TAX1BP3, GAS1, CCNB2,
TESK1, MMD, MT1M, MMP9, RIN2, BBOX1, NDUFB6, SGK1, FMO1, TNFAIP6, MEST, ZNF329, GRIA2, DNAJC12, CHI3L1, BCHE, TIMM9, CSTA, MPC1, LY6E, LY96, GPRC5B, BOLA1, MRPS16, TCEAL9,
FCGR3B, FBXO11, TFR2, NRIP1, PON3, CHN1, ENC1, MAP7, CLIC5, IGFBP2, SCML1, TMEM176A, SRGN, PRKD3, DOCK4, DAB2, RWDD1, TMEM258, CMC2, ARG1, NECTIN3, RNASE1, TSPAN13, BGN, GTPBP8,
RAI2, TMEM45A, CHIC2, FCGR2A, NDUFA3, HSBP1, ATP5ME, C1QB, MAGEA3, PPP2R3C, DYNLT3, NSL1, SLC38A6, ZIC1, CDKN3, TEX30, DEF8, VCAM1, COLEC11, VSIG4, PLSCR4, C1QA, WASF1, PTS, MOCS2,
CCL13, RND3, DNALI1, DUT, GUCY1B1, PPP1R16B, TNNT1, CCL2, KRT81, FCGR2C, SERPINA6, IDH2, NMU, LSM3, GRWD1, ZNF274, C1R

Down-regulated or lower (243):
TFF3, SOWAHC, APOD, COLGALT2, VCL, AGR2, ADIPOQ, MYOF, ZBTB43, TNNC1, IRF4, MUC4, DYNC1I2, FBLN1, TF, NXN, DUSP5, YWHAZ, TFF1, MPHOSPH8, NLRP2, GPC3, THBS4, TMC5, PCYOX1,
GAPDH, ACTG2, CRYAB, AASS, CNN1, AHCYL2, HNRNPD, BST2, NQO1, ARL4C, CD48, RBMS1, KRT13, HLA-DQA1, KIF20A, LCP1, SPTBN1, TFPI2, YLPM1, HSPA5, COPA, TLN2, PABPC3, DPYSL3, EFR3A,
NR2F6, TMPRSS2, PXDN, FLNB, FBXL12, PAICS, CS, UBE2H, CRLF1, ACTB, SRSF1, E2F2, CELF2, BMP2, L1CAM, YBX3, ACSS3, KAZN, ATP9A, MYOC, PLIN3, EPB41L3, GPATCH8, SRSF5, ATF3,
OGA, ALDH1A3, MKRN1, TCEA1, TMEM131, CCN1, GALNT12, RAD23B, PER3, ACTA2, MYC, FGFR1, LEP, PLIN1, ANXA6, TACC2, UPF2, IKBKE, AHNAK, AP3B1, SPRR3, AKR1C2, CNOT4, MAP4K4, HP1BP3,
GLUD2, AFP, TKT, ARHGAP26, STK24, EIF2S3, CTSE, HLA-B, AKAP12, ASH2L, STK39, TUG1, PTGIS, ACTC1, AKR1B10, SORBS1, CCR7, PTCH1, HK2, VLDLR, SORL1, ACACA, ABCA8, MYH11, FLNA,
DLST, PGD, LIF, FOSB, MBOAT7, MYO5C, FASN, CREB3L1, JARID2, SLC7A11, ASNS, SET, DUOX2, FBXW7, MTA1, ITPR3, KLF6, CCN2, TACC1, IKZF1, AK4, RHOA, SVIL, CHP1, AKAP1,
RAB11FIP1, KRT19, CAPZB, DHDDS, PARP4, CES1, PLAC8, ODC1, HMOX1, GDF15, ITGA6, IDE, DNMBP, SEC31A, SLC25A36, MKNK2, MAP2K6, ACSL5, INSL3, RBPMS, NPC1, UNC13B, TJP2, IFITM3, TSC22D3,
AFF1, ZFAND5, SPINK1, ACLY, CXCL8, SERPINB3, ADRB2, MAPK1IP1L, ERP29, CAPN2, CTSZ, UBR5, LRRN3, NUDT9, DDIT3, DNMT3B, VWA8, CTH, PRB1, SRC, NHERF1, DHRS2, AP2B1, GLUD1, EZR,
DOCK2, TNFRSF10B, ATP10B, CST1, DSTN, STEAP3, ZMAT3, ERAP2, SLC1A4, SELL, SLC7A1, KLF13, GM2A, ACKR1, FOXN3, HLA-A, TRAK1, F3, S100A10, RHOB, CIDEC, MCF2L, EIF5B, CDKN1A, SRPX2,
AHCYL1, MAOA, PMM2, SLC2A3, ATP6V0E2, CLPX, APLP2, IMPA2, CNPY3, IER2, CPD, S100A7, SPRR2B, ZKSCAN1, OLFML2A, GNAI1, ZNF281, RIOK3
